BRD-K71015709
Homo sapiens, Harmonizome dataset LINCS L1000 CMAP Chemical Perturbation Consensus Signatures

Set type: small molecule perturbation
Association: gene-small molecule associations by differential expression of gene following small molecule perturbation
Measurement: gene expression by L1000 assay

Increased expression (273):
PCDHA2, FKBP15, ZNF232, UPF2, SCGN, MROH9, ITGB3, NIN, GNRHR, SERTAD3, DCAF1, NR1H3, ATP5F1B, SLC4A1AP, NAP1L3, MYO1D, BPTF, LIN37, TXNL4B, ASMT, APOBEC1, ZNF345, PIAS4, ZNF668, ADA,
ARMH3, SLC9D1, PSMD1, BBS7, DKK3, DNPEP, POLR3B, RPS10, ABCF1, ADRM1, RPH3AL, NDUFAF5, TBCB, TNRC6B, CXCL9, EXOSC10, KANSL1L, GLT8D1, TRIM24, TNFAIP1, HAUS5, SRSF4, HNRNPA1, RNF41, ECH1,
LRCH1, PNLIP, TFF3, IRGQ, TMEM186, TRIB3, SPAG7, RARS1, SLC66A3, CDK12, LASP1, PDCD4, ZNF235, SELP, FYCO1, PDHX, ATXN2, FABP2, HARS1, DUSP3, COMMD9, DUSP22, ARID3A, FKRP, TRIM27,
PKD1, HEXA, RAD21L1, EEF1A2, MAST2, BRD8, PLCB4, HIGD2A, TSC2, SLC25A38, ATXN1, NIT1, CEP72, RBM42, ZNF34, HMGXB3, EPM2A, CLIP3, TFEC, PNLIPRP2, CAMK2B, CXCL10, RNF19B, VAMP5, PSMC5,
NECAP1, H2BC3, ARID1A, PUM1, MAGEA12, SCAPER, MIA2, ARID4B, NAT2, HOXC10, CDH12, HELZ, FXR2, NR1I2, IMPG1, CASC3, HMGN5, DESI1, CCDC28B, AJAP1, BRD2, MSX2, PPIP5K1, TOX3, WASF3,
RAB26, MCF2L2, FBRS, CADPS, INPP5A, FXR1, EGLN2, DGKB, NT5DC2, GNPDA1, MMRN1, DFFB, HMG20B, MYO7A, MEOX1, SEC31B, MARK1, PRDM4, H2AZ2, PCYT1A, MSL3, CENPM, GOLGA1, ELF2, MNX1,
DOK4, GIGYF2, CACNB3, CNOT2, NEDD8, GNRH1, CTSA, LGALS2, TBC1D2B, MS4A2, CHD1L, FAM50A, SVIL, BCL9, ASXL2, WDR37, HMGCL, DNAJC28, SULF1, MYRIP, FOXA1, E2F8, USP16, SART3, RNF34,
TRIM48, GZMK, ZSWIM1, TAC3, PHF21A, HNRNPM, ZFYVE26, ARL3, TPI1, FIRRM, SORBS2, RABAC1, XRCC6, SLC3A1, CRELD1, ATAD5, RASA4, TXLNA, KDM8, THTPA, PKD2L2, MGAT4C, UAP1L1, ARHGAP17, GTF2F2,
GUCY2C, GPATCH8, CEP162, ATP1B4, NUCLEOLIN, SEPTIN6, VAMP1, NDUFS2, IGSF6, ZNF423, KCNAB1, RELN, APIP, ANKRD55, GPN2, MRPL4, DVL2, NRSN2, KIAA0586, MRM3, EIF3K, WBP1L, CALCOCO1, JCAD, ZNF263,
PITRM1, ATP9A, LZTR1, TIAM2, TIE1, PIK3R3, LRRC32, GPRASP3, PASK, RPL32, RIMBP2, POLR1F, DNM3, CNOT9, RPP38, DLG4, PDXDC1, MARK4, ELL, CCDC106, MCTP1, IFNA6, RGS3, CXCL11, MICU1,
MYH9, SMTN, RIC8B, IFT20, DCTN1, NCOR1, GGNBP2, ZNF154, LSS, NAB2, HAUS6, MINDY2, MAGEA4, DUSP2, DAD1, LMCD1, ARFGEF1, SLC18A2, MED1, SCLY, ZMYND8, TRPM3, CMKLR1

Decreased expression (255):
FRAS1, SCNN1B, TMSB10, SLC35D2, TMEM50A, PSCA, PHKG1, PFKFB4, ADGRA3, IL36A, CDC14B, DNASE1L2, RNF138, IFNB1, CAV2, ENOSF1, OBSCN, CAPN3, FZD6, DIMT1, ENOPH1, VGLL1, HEATR6, HSPA2, SYK,
GATA1, CD1A, CNTN2, RBBP8, ODF1, KDELR2, ADGRB1, F3, YIPF2, TUBB6, FCGBP, BAZ1A, ARHGEF5, CRYZ, MXRA7, FHIT, ITM2B, MTHFR, DKK4, MTRR, RPS25, NMU, WWC1, TSPO2, GPR173,
XPO6, ASIC4, MTDH, KAZN, NFIC, NCR2, MPZL2, DUOX1, NME1, EZR, APOL5, SH3YL1, EMID1, FARP1, CYRIB, NUP43, DNAAF1, TMX1, PAX1, MYL12A, ABCA5, PNMT, VAPA, VPS9D1, SPTLC1,
METTL9, S100G, FRS3, GDPD3, PPAT, SUPT20H, SMARCA5, CCDC33, SYNDIG1, TMEM165, SLC25A32, ANP32E, FZD1, FNDC8, CDS1, ADSS2, ZER1, MAGEH1, CRHR2, GPRC5B, FZD8, ELK3, SEMA6D, TSPAN32, GRIN1,
GJC2, NEDD4L, ATP4A, MOXD1, KCNE2, RUSF1, AMPD3, AQP5, SLC24A2, DTNA, PTP4A1, KANK2, DNAH17, GRIA1, KLHL11, ABCE1, TFCP2L1, GPR37, SDC1, SLC4A4, TRIM45, GPR20, PAICS, SLC25A24, RNASET2,
EIF3E, NECAB3, CR2, TXNRD3, DRC4, TWIST1, TNNI3K, B3GAT1, TGM3, CP, RANBP17, FLRT1, ARL2BP, TMEM63A, GLO1, HROB, WWOX, JPH2, PDE9A, PMS1, SEPTIN10, ATMIN, AQP6, LMO2, GABBR2,
SLPI, FCER2, KIR2DL1, GFRA4, STARD7, CAPZA1, KRT83, ARSD, PPP4R1, DCHS2, PLLP, PCDH7, SUMO3, B4GALNT1, GABRP, ANXA3, SLC5A2, TREML2, CRYAA, CBFB, FGF6, KLK6, PIWIL2, DPAGT1, INE1,
LIN7A, PRELID3B, ENTPD5, PDCD2, MAP3K19, TPSD1, CATSPERZ, APOC2, MAGT1, MAD2L1, TBC1D5, COX5A, UGCG, LYPLA1, TMBIM4, KCNQ1, GATM, SELENOF, SLC45A2, S100A2, PXMP4, PDE4B, EEF1AKMT2, KCNK7, PPP2R3A,
GPR132, TMEM106B, ZNF3, NCOA4, SNX3, MOB3B, C1orf56, TRAPPC9, P3H2, VAMP7, LCN1, FAM107A, OVOL2, C1QL1, RGS6, DDX18, TYRP1, AQP2, TREM2, FABP7, GJA3, CEMIP, TSN, LINC01565, HBB,
NR2E1, ENTREP1, SMPD2, SEC23B, CA7, SRI, PDHA2, CPM, GPR75, DCLRE1A, RB1, SGCE, ZBTB24, ADCY7, TP53TG1, CRYBG2, SERPINB13, RPS11, MSRA, GFAP, PPIL6, USP1, ALDH3A1, SMC4, AFDN-DT,
SPTSSA, G3BP1, CADM3-AS1, ELOVL1, OPN3
